Set: LJP005 HEPG2 24H-dovitinib-10
Species: Homo sapiens
Database: Enrichr library LINCS L1000 Chem Pert
Set type: genes differentially expressed after treatment with a drug or compound
Resource: https://clue.io/

Up-regulated or higher (109):
ABCC3 ACAT2 AKR1B10 AKR1C1 AKR1C2 ALDOC AMIGO2 ARG2 ASAH1 ASNS ATF4 ATP6AP1 BDH1 BNIP3L C6orf62 CBS CCNG2 CD46 CD9 CDC42BPA CDKN1A CEACAM6 CEBPB CLGN CYP4B1
CYP51A1 DDB2 DDIT3 DDIT4 DHCR24 DUSP3 ERBB3 FAM50A FDFT1 FGG FN1 FOXN3 FTH1 GABARAPL2 GLS GM2A GPX2 GSN H2AC6 HECA HMGCS1 ID2 INPP1 ISCU ITGAV
KLHL24 KRT23 LDLR LEPROT LIPA LRP10 MAOA MAP1LC3B MSMO1 MVP NARS1 NBR1 NCF2 NDRG3 NEFH NUPR1 OPTN PALLD PAWR PIK3IP1 PNRC1 POLD4 PRNP RAP1GAP RB1CC1
RDH11 RELB RPS27L RRAGC SARS1 SAT1 SC5D SCAMP1 SCD SCNN1A SEL1L3 SERINC3 SERPINB6 SERPINE1 SGK1 SLC38A2 SPATA20 SPOCK2 SQSTM1 SRC STOM SYNGR3 TM4SF1 TMEM59 TNFRSF10B
TNS3 TRAPPC6A TRIB3 TSPAN3 TWF2 VAT1 WDR45 YPEL5 ZMAT3

Down-regulated or lower (186):
FOXM1, MAOB, EFEMP1, MCM10, SPDL1, PTTG1, HMGB2, MCM7, RRM2, FANCI, GATM, TRIP13, SPAG5, H2AX, EREG, CDC6, SRSF3, KIFC1, KIF15, CFH, UBE2S, MKI67, DBF4, SMC4, NT5DC2,
LSM6, POSTN, HILPDA, KANK1, MCM2, TRMT5, S100A4, TNC, MELK, NCAPH, CCNF, AURKA, UBE2C, APOBEC3B, DSCC1, CDC20, MYBL1, PRC1, LRRC17, TYMS, ESPL1, HMGB3, IGFBP5, DEPDC1, NEK2,
COL1A2, GAL, GINS2, EZH2, HJURP, EXO1, DTL, TACC3, PTMA, HOXB7, PLK1, FBXO5, SDF2L1, E2F8, NCAPG2, AURKB, MCM3, MCM6, SHCBP1, CDC45, CXCL14, ZWINT, ASPM, CENPU, LUM,
RACGAP1, PCLAF, RFC5, SUV39H1, AUTS2, ASF1B, CDC25B, MYBL2, GBP1, VRK1, DHFR, MCM4, CENPN, VTCN1, SRSF7, LTF, RFC2, ELF5, LMNB1, MSH6, GTSE1, SMC2, KIF14, CEP55, POLD2,
PBK, TOP2A, FEN1, NR2F2, CCNB2, ADISSP, POLE, SCGB1D2, LDHB, ATAD2, CDCA4, NUCB2, CENPA, KPNA2, BUB1, BIRC5, CDKN3, CENPF, SIVA1, SFRP1, CA12, ASRGL1, CCNA2, NR2F1, MSH2,
TMPO, COL1A1, IDH2, DLGAP5, YKT6, NCAPG, MCM5, COL3A1, ANP32E, KIF23, KIF18B, GABRP, RRM1, IFI44, RNASE4, FANCG, TK1, CDKN2C, CDK1, NEIL3, OIP5, LMNB2, SMAD1, KIF4A, TTK,
SKP2, TSPYL5, RFC4, TRD, PIMREG, PLK4, NUSAP1, KIF11, SPC25, BRCA1, LAMP5, KIF20A, TEX30, MAGEB2, TPX2, SLC37A4, CDCA3, KDELR3, CLU, MAD2L1, PPP2R1B, MCAM, CDCA8, PKMYT1, NDC80,
SEC24D, CDC25A, GINS1, CENPE, RFC3, TDP1, TMEM158, TROAP, HMMR, CIT, STMN1
